Gene list: CRCGN014_HEPG2_3H:H03
Species: Homo sapiens
Database: Harmonizome dataset Carcinogenome Chemical Perturbation Carcinogenicity Signatures
Description: 1-amino-2-methylanthraquinone 39.6 um perturbation at 3 h in HEPG2 (Carcinogenome)
Set type: small molecule perturbation
Association: gene-small molecule perturbation associations by differential expression of gene following small molecule perturbation
Measurement: gene expression by L1000 assay

Increased expression (33):
- PPARG (peroxisome proliferator activated receptor gamma)
- INPP4B (inositol polyphosphate-4-phosphatase type II B)
- P4HTM (prolyl 4-hydroxylase, transmembrane)
- ABCC5 (ATP binding cassette subfamily C member 5)
- UBQLN2 (ubiquilin 2)
- CLPX (caseinolytic mitochondrial matrix peptidase chaperone subunit X)
- CIAO3 (cytosolic iron-sulfur assembly component 3)
- CSK (C-terminal Src kinase)
- IKBKE (inhibitor of nuclear factor kappa B kinase subunit epsilon)
- CBR3 (carbonyl reductase 3)
- DDIT4 (DNA damage inducible transcript 4)
- STAP2 (signal transducing adaptor family member 2)
- LCN2 (lipocalin 2)
- ADGRE5 (adhesion G protein-coupled receptor E5)
- MYLK (myosin light chain kinase)
- CARMIL1 (capping protein regulator and myosin 1 linker 1)
- MAP7 (microtubule associated protein 7)
- STIMATE (STIM activating enhancer)
- CYCS (cytochrome c, somatic)
- KCNK1 (potassium two pore domain channel subfamily K member 1)
- NUDT9 (nudix hydrolase 9)
- NCAPD2 (non-SMC condensin I complex subunit D2)
- MKNK1 (MAPK interacting serine/threonine kinase 1)
- RAB4A (RAB4A, member RAS oncogene family)
- EVL (Enah/Vasp-like)
- SFTPB (surfactant protein B)
- NOTCH1 (notch receptor 1)
- NR1H2 (nuclear receptor subfamily 1 group H member 2)
- IKZF1 (IKAROS family zinc finger 1)
- LPAR2 (lysophosphatidic acid receptor 2)
- GPATCH8 (G-patch domain containing 8)
- SERPINA5 (serpin family A member 5)
- WASF2 (WASP family member 2)

Decreased expression (23):
IARS2, ACLY, OXA1L, SPAG4, PRPF4, HMGCS1, SUPV3L1, ITFG1, ARID5B, ZNF586, DERA, CCNB1, RAI14, GNAS, CCNB2, SLC25A13, ZNF274, MAPK13, RRP12, WDR7, BIRC2, ALAS1, DNAJC15
